Organism: Homo sapiens
Source: Harmonizome dataset LINCS L1000 CMAP CRISPR Knockout Consensus Signatures
Set type: gene perturbation
Association: gene-gene associations by differential expression of gene A following perturbation of gene B
Measurement: gene expression by L1000 assay

Increased expression (250):
RPS4Y1, POSTN, CHI3L1, TFF3, GATA3, ADO, C3, PRKAR2B, AGT, MAOA, ANXA5, EIF1AY, SLC4A4, TMSB15A, TRPM4, HPGD, VAV3, AKAP7, MMD, STEAP1, NTS, TIMP3, HNMT, SERPINF1, FBLN1,
ZBTB18, IFI6, KDM5D, IL7R, CLCA4, NXT2, ELOVL5, KCNN2, LUM, LYN, AZGP1, MAD2L1, IMPA1, NUDT11, SMYD3, THBS2, GAS1, SERPINB4, NES, CYB561, ASPN, CCNA2, PTN, CGRRF1, PLSCR4,
CXCL14, EFEMP1, TNFAIP6, GGH, FABP4, CTSH, NAMPT, PTTG1, TMEM38B, HAT1, IFI44L, C1S, LY6D, ASRGL1, AOC1, NCK1, SEPHS1, DUOX2, MT1M, IFIT1, IDO1, MDFIC, FSTL1, CEACAM7, LPXN,
LPAR1, RLN1, EREG, MXRA5, RSAD2, BST2, APOC2, F3, DDX60, ID4, TDRD7, TRIM22, BCL11B, C1orf54, PAK1IP1, DCK, TFF1, NAT1, NTRK2, POLE2, PCLAF, ADCY1, MX2, CEL, FABP5,
PLAAT4, ID1, GMFB, PTGER3, IKBKE, EAPP, ITGAE, CDK1, HIGD1A, NPY1R, HMGB2, HMGXB4, ADAMDEC1, HSD17B6, OAS2, RCHY1, SPINK1, CCL2, SLC39A6, CAPZA2, CD74, NNMT, TMEM158, LTF, CD2,
PLAT, CXCL8, PCCB, TNFAIP8, SAT1, COL3A1, ENTREP1, COPS4, NUDT4, MT3, CETN2, COL6A3, STAP2, PADI2, NDN, PECR, CD36, VBP1, KCNJ2, DDX3Y, CES1, SOD2, TCN1, APOC1, LMNB1,
ISG15, HERC6, NCAPD3, NIPSNAP2, PIR, PITX3, SCD5, HEPH, HLA-B, PSMA2, GCH1, TMED7, MYBPC1, TMEM14A, SERPINA3, GSPT2, CLDN8, PLSCR1, OLFML3, S100A4, SERPINB3, AZF1, PMP22, IGSF1, MOCOS,
PSMB9, PLOD2, KIF20A, JCHAIN, HOXA5, ASMTL, CHRDL1, SCPEP1, ACTR6, RFC3, GMNN, MAB21L2, LSM5, THBS1, DLGAP5, EXTL2, CXCL10, PSMD10, PODXL, HDAC1, UAP1, SALL2, CMPK1, KRT20, PRRG1,
LGALS1, SPRR3, GALC, SPOP, SLC30A5, GLDC, PDCD10, THAP1, SFRP1, SH3BGRL, TMX1, TOR1A, DYRK3, DEFB4A, KCNE4, VCAN, CXCL9, SNX11, DDX21, LRIG1, MME, STMN4, ABCC4, TFPI, PAMR1,
S1PR1, CTSB, MYB, SS18L2, PRDX3, MCUB, MED7, ARMCX6, APOL6, CBX1, LY86, SAR1B, C1R, ALB, PAQR3, NAV3, H2AZ2, TMPO, APOBEC3G, LEFTY1, FGL1, RUFY3, CLEC11A, TAGLN, ARMCX1

Decreased expression (247):
HSPB1, PEG10, SLPI, RRAGD, AQP3, DLK1, SIK1, KRT18, SLC27A3, ADGRE5, TUBA4A, ALOX5, XIC, KRT7, RNF167, CD55, RHOB, SLC39A8, GNAS, HYOU1, CRISP3, SGCE, ASS1, DHRS2, AMIGO2,
TSC22D1, ODAM, CCND1, CHST15, STK10, SULT1C2, SORL1, SFTPC, HSPA6, TNFRSF21, PIP5K1B, SNAP25, DIAPH1, SLC38A1, WT1, MECOM, GUSBP3, SFTPB, LPIN1, MAGEA12, SFTPA2, QPRT, TFPI2, CX3CL1, GALNT14,
DSP, PROM1, HPCAL1, NEFM, CDIPT, SAP30, MCOLN1, GAB2, HACD3, AOPEP, MAGEA3, CADM1, ITGA3, FBN2, FGFR1, AMPD2, PDE2A, SLC31A2, SCGB1A1, ADGRF5, ZBED2, COL7A1, EDNRA, PEG3, JUNB,
GARS1, IL13RA2, CYB5R1, CD44, FZD2, TRIB3, GNAO1, PPP1R15A, JUP, MVP, ZNF395, FCN1, ATP6V0C, PLEKHM1, ANO1, LIMS1, KCNK3, SOX9, MN1, H2BC5, TPBG, TNIP1, SFN, CSF3R, PLAAT1,
S1PR4, PELI1, MAN1A1, CPT1A, DUSP4, HSPA1A, ARHGAP25, NCALD, COL2A1, NMNAT2, RRAD, NCF2, SPR, WLS, ZNF165, INPP5A, RAB11FIP1, OSMR, PIEZO1, PCSK1, C5AR1, KRT8, NPIPB3, SERINC5, PHLDA1,
DUSP3, GOLGA2, AUP1, PRSS21, RRAGA, TGFBI, CCDC92, VPS37B, SFTPD, DENND4C, SNX7, KCNN4, SH3GL2, SERPINA5, PMAIP1, NPTX2, MGLL, SSBP2, RCAN2, ARRB2, SLC37A4, SERPINB5, HLA-DQA1, OSBPL10, NR4A2,
PON3, TEX10, FNDC3B, LRRC37A3, KLHL21, ABCA3, EPCAM, RFX5, IGF2BP2, PTHLH, MRC2, HERPUD1, FOLR1, KMT2A, CDR2, KLF5, MARCO, GALE, FHL2, TGFA, RAB8A, H1-10, PPP1R9A, SVIL, CUX1,
RYBP, PERP, LPCAT1, KLF7, TRAM1, SCGB2A2, GAS6, EFNB2, SLITRK5, SIX1, MAVS, BBX, RAPGEF5, TPD52L1, INA, HSPH1, RAP1GAP2, KLF3-AS1, RHOBTB3, FLII, FSCN1, ODC1, ZNF318, TMCC1, CSTA,
IGLL1, FAM169A, SERTAD2, BCL2L1, RIN3, CYP4B1, RAB5B, ZNF91, POU4F1, UCP2, BCAR3, TREM1, EXT1, POU2AF1, TAC1, SLC35F2, CIAO3, ROBO1, DRAM1, C2CD2, MYO5C, JUN, SPATS2, CTSC, PXDC1,
NFIB, FGFBP1, MICAL2, ABHD4, WDR7, SLC34A2, TENT5A, H2BC12, RFC2, SOX4, PIN1, GNPTAB, CLCA2, S100A2, MXD4, PAPSS2, BMP2, PAEP, SLC2A5, SPINT2, PDZD2, ATP6V0B

Gene set: CSNK2A1
casein kinase 2, alpha 1 polypeptide. Casein kinase II is a serine/threonine protein kinase that phosphorylates acidic proteins such as casein. It is involved in various cellular processes, including cell cycle control, apoptosis, and circadian rhythm. The kinase exists as a tetramer and is composed of an alpha, an alpha-prime, and two beta subunits. The alpha subunits contain the catalytic activity while the beta subunits undergo autophosphorylation. The protein encoded by this gene represents the alpha subunit. While this gene is found on chromosome 20, a related transcribed pseudogene is found on chromosome 11. Three transcript variants encoding two different proteins have been found for this gene. [provided by RefSeq, Jul 2014] (NCBI Entrez Gene Database, 1457)
Link: https://ncbi.nlm.nih.gov/gene/1457
